GSE154074_2_v_4_bleomycin_mouse
Mus musculus (genes given as human orthologs), Harmonizome dataset RummaGEO Drug Perturbation Signatures

wt nc strain background c57bl/6 age 3 months sex male /variation wild type control (sham) lung vs ca pc strain background c57bl/6 age 3 months sex male /variation transgenic human surfactant protein c promoter driven 3ha mkk6 constitutive active bleomycin injected (blm) lung form blm (RummaGEO, )

Study: GSE154074
Link: https://rummageo.com/term-search?q=GSE154074
Set type: drug perturbation
Association: gene-drug perturbation associations by differential expression of gene following drug perturbation
Measurement: gene expression by RNA-seq

Increased expression (1524):
A4GALT, ABCA1, ABCA5, ABCD2, ABCE1, ABCG1, ABCG2, ABHD12, ABHD17C, ABI1, ABI2, ABLIM1, ACADSB, ACE, ACER2, ACKR2, ACKR3, ACKR5, ACOT9, ACP1, ACP2, ACP5, ACSL4, ACTB, ACTG1,
ACTN4, ACTR2, ACTR3, ACVRL1, ADAM10, ADAM15, ADAM17, ADAM9, ADAMTS1, ADAMTS12, ADAMTS15, ADAMTS4, ADGRA2, ADGRE1, ADGRF5, ADGRG6, ADGRL2, ADGRL3, ADGRL4, ADM, AFF4, AGER, AGFG1, AGPAT4, AHNAK,
AKAP11, AKAP5, AKR1A1, AKR1B1, ALOX5AP, ANAPC1, ANGPT1, ANGPTL2, ANGPTL4, ANKRD13A, ANO5, ANXA1, ANXA2, ANXA3, ANXA5, ANXA7, AP1S2, AP2A2, AP2B1, AP3M1, APBB1IP, APBB2, API5, APOBEC1, APOC2,
APOE, APP, AQP1, AQP5, ARAP2, ARCN1, ARF1, ARF4, ARHGAP29, ARHGAP31, ARHGAP35, ARHGDIA, ARHGDIB, ARHGEF3, ARHGEF6, ARL1, ARL11, ARL5A, ARL6IP5, ARMCX4, ARPC1B, ARPC2, ARPC3, ARPC4, ARPC5,
ARPP19, ARRB1, ARSA, ASAH1, ASCC3, ASPM, ATAD1, ATF6, ATP1A3, ATP1B3, ATP5F1C, ATP5PB, ATP5PO, ATP6AP1, ATP6AP2, ATP6V0C, ATP6V0D1, ATP6V0D2, ATP6V1A, ATP6V1E1, ATRN, AXL, B2M, B3GNT3, B4GALT1,
BAK1, BCAM, BCL2L11, BGN, BICC1, BIRC2, BIRC6, BLTP1, BMP2K, BMP5, BMPER, BMPR2, BRINP1, BROX, BST1, BTF3, BTG1, BTLA, BZW1, C11orf96, C19orf12, C1QA, C1QB, C1QC, C1QTNF6,
C1QTNF7, C3AR1, C5AR1, CA2, CACNA1D, CACUL1, CALCRL, CALD1, CALM1, CALM2, CALR, CALU, CANX, CAP1, CAPG, CAPN2, CAPNS1, CAPRIN1, CAPZA1, CAPZA2, CAPZB, CARHSP1, CAST, CAV1, CAV2,
CAVIN3, CBL, CCBE1, CCDC80, CCL2, CCL21, CCN1, CCN2, CCN4, CCNA2, CCNG1, CCNY, CCR1, CCR2, CD151, CD164, CD200R1, CD300LF, CD302, CD33, CD34, CD36, CD38, CD44, CD47,
CD52, CD53, CD63, CD68, CD74, CD80, CD81, CD84, CD86, CD9, CD93, CDC27, CDC42, CDC42EP1, CDC42EP4, CDC42SE2, CDC50A, CDH11, CDH5, CDK19, CDK6, CDKN1A, CDKN2B, CDO1, CEBPD,
CELF2, CEMIP, CEMIP2, CEP170, CEP192, CERK, CERS2, CERS6, CFB, CFH, CFL1, CFP, CH25H, CHL1, CHM, CHP1, CHST11, CHST15, CHSY3, CISH, CKAP4, CLCN4, CLCN5, CLDN18, CLDN4,
CLDN5, CLEC14A, CLEC1A, CLEC4D, CLEC4E, CLEC5A, CLEC7A, CLIC1, CLIC4, CLIC5, CLMP, CLN5, CLOCK, CLPTM1, CLTC, CLU, CMKLR1, CMPK1, CMTM3, CNDP2, CNN2, CNN3, CNOT6, CNOT6L, COG5,
COL12A1, COL3A1, COL4A1, COL4A2, COL4A3, COL5A2, COL6A1, COL6A2, COL6A3, COL8A1, COLEC12, COLGALT1, COMMD3, COPB1, COPB2, COPS2, CORO1A, CORO1B, CORO1C, COTL1, COX5A, COX6A1, COX6B1, COX7A2, COX7B,
COX7C, COXFA4, CPEB4, CPT1A, CPXM1, CR1L, CRIP1, CRISPLD2, CRTAP, CRYAB, CSDE1, CSE1L, CSF1, CSF1R, CSF2RB, CSGALNACT1, CSMD1, CSNK1G3, CSRP1, CSTB, CTNNA1, CTNNB1, CTPS1, CTSA, CTSB,
CTSC, CTSD, CTSH, CTSK, CTSL, CTSS, CTSZ, CTTNBP2NL, CUL1, CXCL12, CXCL13, CXCL14, CXCL16, CYBA, CYBB, CYFIP1, CYP7B1, CYRIA, CYRIB, CYSLTR1, CYSTM1, CYTH4, CYYR1, DAB2, DAG1,
DAP, DAZAP2, DBI, DCK, DCLK1, DDAH1, DDB1, DDIAS, DDOST, DDX21, DDX3X, DEGS1, DENND4A, DENND4C, DERL1, DHRS1, DHX9, DIAPH3, DISP2, DLC1, DMXL2, DNAJB12, DNAJC8, DNTTIP2, DOCK1,
DOCK10, DOCK11, DPEP2, DPP4, DPT, DPY19L1, DPYSL2, DPYSL3, DRAM2, DSE, DTX4, DUSP3, DUSP6, DUSP7, DYNLT3, ECI2, ECM1, ECSCR, EDA2R, EDEM1, EDEM3, EDN1, EDNRA, EEF1A1, EEF2,
EFEMP2, EFHD2, EGFLAM, EGFR, EGR2, EHD2, EHD3, EIF2AK1, EIF2S1, EIF2S2, EIF3E, EIF3I, EIF4A1, EIF4EBP1, EIF4G2, EIF5A, EIF5A2, ELAVL1, ELK3, ELK4, ELOB, ELOVL5, EMC3, EMC7, EMCN,
EMILIN1, EMILIN2, EMP1, EMP3, ENC1, ENG, ENPP2, ENTPD1, EPB41L2, EPHA3, ERAP1, EREG, ERLN, ERP44, ERRFI1, ESD, ESYT1, ETS2, EVI2B, EXOC4, EXOC5, EXT1, EXT2, EXTL3, F13A1,
F2R, F7, FABP5, FADS1, FADS2, FADS3, FAM110D, FAM111A, FAM120A, FAM91A1, FAS, FAU, FBLN5, FBN1, FBXL5, FBXW2, FCER1G, FCGR1A, FEM1C, FEN1, FERMT2, FERMT3, FGF2, FGR, FHL1,
FKBP10, FKBP14, FKBP1A, FKBP5, FKBP7, FLI1, FLNB, FLRT3, FLT1, FLT4, FMO2, FN1, FNBP1L, FNDC3A, FNDC3B, FOXF1, FPR1, FSCN1, FST, FSTL1, FSTL3, FTH1, FURIN, FXYD5, FZD1,
FZD4, G6PD, GALNS, GALNT1, GAPDH, GARRE1, GARS1, GAS7, GASK1B, GBA1, GCNT2, GDA, GDI2, GGTA1, GHITM, GHRL, GIMAP8, GJA1, GJA4, GJB4, GLG1, GLIPR2, GLRX, GLRX3, GLUD1,
GM2A, GMFB, GNAI2, GNAI3, GNB1, GNG11, GNG12, GNPNAT1, GNS, GOLGA7, GOLT1B, GOT2, GPC3, GPC4, GPCPD1, GPIHBP1, GPM6A, GPM6B, GPNMB, GPR146, GPR176, GPRC5A, GPX1, GPX3, GRB10,
GRIA3, GRINA, GRK5, GRN, GSAP, GSPT1, GTSE1, GUCY1A1, GUCY1B1, GUSB, GYG1, H1-0, H1-1, H1-2, H1-5, H2AC4, H2AZ1, H3-3A, H3-3B, H3C1, H3C13, H6PD, HAS2, HAVCR2, HBEGF,
HBP1, HCFC1, HDLBP, HEATR1, HEG1, HEPH, HEXA, HEXB, HEYL, HGF, HGSNAT, HIF1A, HIP1, HIPK2, HIVEP1, HIVEP3, HMCN1, HMGA1, HMGCS1, HMGN2, HMOX1, HNRNPA1, HNRNPAB, HNRNPF, HNRNPH2,
HNRNPK, HOOK3, HOXA5, HPGD, HS2ST1, HSD11B1, HSD17B12, HSD17B7, HSD3B7, HSPA13, HSPG2, HVCN1, HYAL2, ICAM1, ICAM2, ID2, ID3, IER3, IFI27L2, IFI30, IFIT2, IFNAR1, IFNAR2, IFNGR1, IFNGR2,
IGF1, IGF2R, IGFBP2, IGFBP7, IGSF6, IKZF1, IL1R1, IL1RN, IL2RG, IL33, IL4R, IL6ST, ILDR2, INPP5D, IPO5, IPO9, IQGAP1, IREB2, ISM1, ITGA1, ITGA2, ITGA3, ITGA4, ITGA5, ITGA6,
ITGAM, ITGAV, ITGAX, ITGB1, ITGB2, ITGB5, ITGB6, ITM2A, ITM2B, ITPRIPL2, JAK1, JAK2, JAM2, JCAD, JCHAIN, JUP, KARS1, KCNH1, KCNK13, KCNN3, KCTD12, KDELR2, KDM7A, KIAA0040, KIRREL1,
KIT, KITLG, KLF13, KLF6, KLF7, KLHL5, KLHL6, KLHL9, KNL1, KPNA4, KPNB1, KRAS, KRT7, KRT80, LAMA1, LAMA2, LAMB1, LAMB3, LAMC1, LAMC2, LAMP1, LAMP2, LAMP3, LAPTM4A, LAPTM5,
LARP4, LCLAT1, LCN2, LCP1, LDB2, LEPROT, LGALS1, LGALS3, LGALS3BP, LGALS8, LGALS9, LGALSL, LGMN, LHFPL1, LHFPL2, LIFR, LIMCH1, LIMS1, LIPA, LIPG, LITAF, LIX1L, LMAN1, LMNA, LNPEP,
LOX, LOXL1, LPAR1, LPCAT3, LPL, LPP, LPXN, LRG1, LRP1, LRP12, LRP2, LRPAP1, LRRC32, LRRC58, LRRC59, LRRC8B, LRRC8C, LRRK2, LTBP1, LTBP3, LTN1, LUZP1, LY6E, LY86, LY9,
LYN, LYPLA1, LYVE1, M6PR, MACF1, MAEA, MAFB, MAGED2, MALT1, MAN2A1, MAN2A2, MAN2B1, MANBA, MANEA, MAOA, MAP3K7, MAPK1, MARCHF1, MARCKS, MARCO, MBNL1, MBNL2, MCAM, MCM3, MCM4,
MCTP1, MDFIC, MED13, MED14, MEDAG, MEF2A, MEF2C, MERTK, MEST, MFAP3, MFAP4, MFAP5, MFGE8, MFSD1, MGP, MID2, MIF, MINDY2, MIS18BP1, MKI67, MME, MMGT1, MMP10, MMP12, MMP13,
MMP14, MMP19, MMP2, MMP8, MMRN1, MMRN2, MOB1A, MOSPD2, MPP1, MRC1, MRC2, MRTFB, MS4A4A, MS4A7, MSN, MSR1, MSRB1, MTHFD2, MTMR10, MTMR2, MTMR6, MTMR9, MTNR1B, MTPAP, MTPN,
MXRA8, MYADM, MYC, MYCT1, MYH10, MYH9, MYL12B, MYO1B, MYO1C, MYO5A, MYOF, NACA, NAP1L1, NAPSA, NATD1, NAV1, NCALD, NCAPG2, NCK1, NCKAP1, NCKAP1L, NCOA4, NDC1, NDFIP1, NDNF,
NDRG1, NDST1, NEDD1, NEDD9, NEK6, NF1, NFAM1, NFIB, NID1, NINJ1, NOSTRIN, NOX4, NPC1, NPC2, NPM1, NPNT, NPTN, NR2F2, NR3C1, NRCAM, NREP, NRP1, NRP2, NRROS, NSA2,
NSF, NSG1, NT5DC2, NT5E, NTN1, NUCKS1, NUFIP2, NUP155, NUP160, NUP205, NUP43, NUP98, NXPE4, OGFRL1, OGN, OLFM1, OLFML3, OLR1, OSBPL8, OSBPL9, OSMR, OSTF1, OSTN, OTULINL, OXR1,
P2RY2, P2RY6, P4HB, PABPC1, PAFAH1B2, PAG1, PALM2AKAP2, PANK3, PAPPA, PCBP2, PCDH17, PCDH18, PCDHGC3, PCNA, PCOLCE, PCYOX1, PDE4B, PDE5A, PDGFRA, PDGFRB, PDIA3, PDIA4, PDLIM1, PDPN, PDZD2,
PDZRN3, PEA15, PEAK1, PECAM1, PFN1, PGAM1, PGK1, PHLDA3, PI15, PICALM, PIK3C2A, PIK3CG, PILRA, PIM1, PIP4K2A, PITPNA, PKD2, PKM, PLA1A, PLA2G7, PLAC9, PLAT, PLAU, PLAUR, PLBD1,
PLBD2, PLCL2, PLD3, PLD4, PLEK, PLEKHG1, PLIN2, PLK2, PLOD2, PLP2, PLPP1, PLS3, PLSCR3, PLVAP, PLXDC2, PLXNC1, PMEPA1, PMP22, PODXL, PON2, POSTN, POU2AF1, PPA1, PPFIBP1, PPIA,
PPIB, PPIC, PPM1F, PPP1CA, PPP1R14B, PPP1R18, PPP1R2, PPP2CA, PPP2R5C, PPT1, PRAG1, PRCP, PRDX1, PRELP, PREX2, PRKACB, PRKAR2A, PRMT2IP, PRNP, PROS1, PRPF40A, PRPF8, PRSS23, PSAP, PSAT1,
PSEN1, PSMA1, PSMA2, PSMA3, PSMA4, PSMA6, PSMB1, PSMB3, PSMB7, PSMB8, PSMC1, PSMD14, PSMD2, PSMD8, PTAR1, PTBP1, PTBP3, PTEN, PTGER2, PTGES, PTGFRN, PTMA, PTP4A2, PTPN1, PTPN12,
PTPRA, PTPRB, PTPRC, PTPRD, PTPRJ, PTTG1IP, PUM2, PURB, PXDN, QKI, RAB11A, RAB12, RAB1A, RAB31, RAB32, RAB5C, RAB6A, RAB7A, RAB8B, RAC1, RAC2, RACK1, RAD23B, RAMP2, RANBP1,
RANBP2, RAP1A, RAP1B, RAP1GDS1, RAP2B, RAP2C, RAPGEF5, RAPH1, RARRES2, RASSF2, RASSF4, RBM3, RBM46, RBM7, RBMS1, RBMS2, RBPJ, RCN1, RCN3, RCSD1, REEP3, RELL1, RESF1, RGS16, RHOA,
RHOB, RHOC, RHOG, RHOJ, RIC1, RLIM, RNASE4, RNASEK, RND3, RNF115, RNF125, RNF13, RNF130, RNF139, RNF149, RNF150, ROBO2, ROBO4, RPL10A, RPL11, RPL13, RPL13A, RPL14, RPL15, RPL17,
RPL18A, RPL19, RPL21, RPL22L1, RPL23, RPL23A, RPL24, RPL26, RPL27, RPL27A, RPL28, RPL29, RPL3, RPL31, RPL32, RPL34, RPL35A, RPL36A, RPL36AL, RPL37A, RPL38, RPL39, RPL4, RPL6, RPL7,
RPL7A, RPL7L1, RPL8, RPL9, RPLP0, RPS10, RPS11, RPS13, RPS15, RPS15A, RPS16, RPS17, RPS18, RPS19, RPS20, RPS21, RPS23, RPS24, RPS25, RPS26, RPS27A, RPS27L, RPS28, RPS29, RPS4X,
RPS5, RPS6, RPS6KA3, RPS7, RPS8, RPSA, RRAGA, RRAS2, RRM1, RRM2, RTN4, RTN4RL2, RTRAF, S100A10, S100A11, S100A4, S100A6, S1PR1, S1PR2, S1PR3, SACM1L, SACS, SAMD12, SAMD8, SAMHD1,
SAR1A, SAV1, SBF2, SCARB1, SCARB2, SCEL, SCN3B, SCN7A, SCNN1G, SCOC, SCUBE1, SDC3, SDCBP, SDF4, SEC13, SEC23A, SEC31A, SEC61A1, SECISBP2L, SELENOF, SELENOK, SELENON, SELENOP, SELENOT, SELL,
SELP, SELPLG, SEMA3A, SEMA3C, SEMA3F, SEMA5A, SEMA6A, SEMA6B, SEMA6D, SEMA7A, SEPTIN11, SEPTIN2, SEPTIN7, SERINC1, SERINC3, SERPINE1, SERPINE2, SERPING1, SERPINH1, SERTAD2, SF3B4, SFRP1, SFTPB, SFTPC, SGK1,
SGPL1, SH2B3, SH3BGRL, SH3BGRL3, SH3GLB1, SH3KBP1, SH3PXD2B, SHROOM4, SIGLEC1, SIGMAR1, SIRPA, SKAP2, SKIL, SLA, SLC11A1, SLC15A3, SLC16A2, SLC16A6, SLC16A9, SLC18A1, SLC25A5, SLC27A6, SLC29A3, SLC30A1, SLC30A4,
SLC30A7, SLC31A2, SLC33A1, SLC34A2, SLC35A4, SLC35F6, SLC38A12, SLC38A6, SLC39A10, SLC39A14, SLC39A6, SLC39A8, SLC3A2, SLC40A1, SLC43A2, SLC43A3, SLC44A1, SLC44A2, SLC66A3, SLC6A14, SLC6A2, SLC6A8, SLC71A2, SLC7A5, SLC7A8,
SLC8A1, SLCO2A1, SLIT2, SLPI, SMC2, SMCHD1, SMIM13, SMPDL3A, SNAI1, SNAP23, SNU13, SNX1, SOCS3, SOD3, SP1, SP3, SPAG9, SPARC, SPARCL1, SPCS1, SPG21, SPI1, SPIC, SPOCK2, SPON1,
SPP1, SPPL2A, SPRED1, SPRY4, SPTBN1, SPTLC2, SRGN, SRP72, SRPRA, SRPX2, SSB, SSH2, SSR1, SSR2, SSR3, ST3GAL1, ST8SIA4, STAB1, STARD4, STING1, STK17B, STK24, STON1, STT3A, STT3B,
STX12, SULF1, SUMO2, SURF4, SUSD6, SVEP1, SYNGR2, TAB2, TACC1, TACSTD2, TAF9B, TAGLN2, TALDO1, TANK, TAOK1, TAX1BP1, TBX3, TBX4, TBX5, TBXAS1, TCEA1, TCF7L2, TCN2, TDO2, TEK,
TFEC, TFPI, TFPI2, TGFB1, TGFB1I1, TGFBI, TGFBR1, TGFBR2, TGM1, TGM2, THBD, THBS1, THBS4, TICAM2, TIFAB, TIMM17A, TIMP1, TIMP2, TIMP3, TINAGL1, TIPARP, TKT, TLE5, TLN1, TLR2,
TLR3, TLR4, TLR6, TLR7, TLR8, TM9SF2, TMA7, TMCO1, TMED10, TMED2, TMED3, TMED7, TMEM100, TMEM106B, TMEM123, TMEM140, TMEM167A, TMEM168, TMEM176A, TMEM176B, TMEM184B, TMEM184C, TMEM252, TMEM37, TMEM43,
TMEM87B, TMEM88, TMEM97, TMOD2, TMOD3, TMSB10, TMSB4X, TMTC3, TMX3, TNC, TNFAIP2, TNFAIP3, TNFRSF12A, TNFRSF1A, TNFRSF1B, TNFSF10, TNFSF13B, TNIP3, TNPO1, TOMM20, TOP2A, TP53INP1, TPM4, TPP1, TPP2,
TPX2, TRAM1, TRAM2, TRAPPC8, TRARG1, TREM1, TREM2, TREX1, TRIM16, TRIP12, TRPC6, TRPM7, TRPS1, TRPT1, TSPAN4, TSPAN7, TSPAN8, TSPAN9, TTLL7, TTPAL, TTYH2, TUBA1B, TUBA1C, TUBB, TUBB2A,
TUBB3, TUBB6, TWF1, TXNDC5, TYROBP, UBA1, UBA3, UBASH3B, UBE2D3, UBE2J1, UBE2L3, UBE3A, UBL3, UBQLN2, UBR3, UBXN7, UCK2, UCP2, UFM1, UGCG, UGP2, ULBP1, UPK3B, UQCRB, UQCRC2,
USF3, USP9X, VCAM1, VCAN, VCL, VCPIP1, VDAC2, VGLL3, VIM, VMP1, VPS13C, VPS25, VPS26A, VPS35, VSTM4, VWF, WASHC5, WDR1, WDR75, WIPF3, WLS, WNK1, WNT7A, WSB1, WWTR1,
XIAP, XRN2, YBX1, YME1L1, YTHDF1, YTHDF2, YTHDF3, YWHAB, YWHAH, YWHAQ, YWHAZ, ZBTB20, ZC3HAV1, ZCCHC24, ZDHHC3, ZDHHC5, ZEB1, ZEB2, ZFAND5, ZMIZ1, ZMPSTE24, ZNF281, ZNF385A, ZNF518A

Decreased expression (1082):
ABCB6, ABCC8, ACP7, ACSL1, ACSL3, ACSM1, ACSS1, ACTC1, ACTN2, ADAM22, ADAM28, ADAM33, ADAMDEC1, ADAMTS20, ADAMTSL4-AS2, ADCY1, ADCY5, ADCY6, ADGB, ADGRV1, ADH7, AGAP3, AGBL2, AGBL4, AGBL5,
AK7, AK9, AKAP14, AKAP6, AKAP8L, AKAP9, ALAS1, ALDH3A1, ALDH3B1, ALS2CL, ANK3, ANKEF1, ANKFN1, ANKMY1, ANKRD13D, ANKRD42, ANKRD45, ANKRD54, ANKRD6, ANKRD65, ANKRD66, ANKS1A, ANKUB1, ANKZF1, ANO8,
ANP32B, AOX1, APPL2, AQP7, ARAP1, ARFGAP2, ARGLU1, ARHGAP32, ARHGAP39, ARHGDIG, ARHGEF1, ARHGEF19, ARHGEF28, ARHGEF38, ARL3, ARMC2, ARMC3, ARMC9, ARMH1, ASB14, ASB2, ASCC2, ASPG, ATP10B, ATP2A2,
ATP2B2, ATP2C2, ATP6V1B1, ATP6V1C2, AUTS2, B3GNT4, BANP, BBOF1, BBS1, BBS9, BCL7A, BDH1, BLTP3A, BMPR1B, BPHL, BPIFB1, BSPRY, C10orf53, C11orf16, C12orf56, C12orf60, C16orf46, C16orf96, C17orf58, C1orf87,
C20orf96, C21orf58, C22orf15, C22orf23, C2CD5, C2orf81, C8orf33, C8orf34, C8orf89, C9orf152, CA3, CA8, CA9, CABCOCO1, CABLES1, CACNA1G, CACNA2D3, CACNB1, CALCOCO1, CALML3, CAPN10, CAPN13, CAPS2, CAPSL, CARD10,
CASZ1, CATIP, CBX7, CCDC110, CCDC13, CCDC146, CCDC148, CCDC150, CCDC157, CCDC17, CCDC170, CCDC171, CCDC180, CCDC181, CCDC187, CCDC191, CCDC24, CCDC30, CCDC33, CCDC39, CCDC40, CCDC57, CCDC60, CCDC78, CCDC81,
CCDC87, CCDC88C, CCDC9, CCHCR1, CCN3, CCSER1, CD24, CD300LG, CD4, CD55, CDC14A, CDC20B, CDHR3, CDHR4, CDK11B, CDK15, CDKL4, CDS1, CELSR1, CEP126, CEP128, CEP131, CEP164, CEP290, CEP295NL,
CEP70, CEP83, CEP89, CERKL, CFAP100, CFAP119, CFAP126, CFAP141, CFAP157, CFAP161, CFAP206, CFAP210, CFAP221, CFAP251, CFAP276, CFAP298, CFAP299, CFAP43, CFAP44, CFAP45, CFAP46, CFAP47, CFAP53, CFAP54, CFAP57,
CFAP58, CFAP61, CFAP65, CFAP69, CFAP70, CFAP73, CFAP74, CFAP77, CFAP91, CFAP92, CFAP96, CFAP97D2, CFAP99, CFD, CGN, CHAD, CHCHD6, CHD3, CHKB, CHRM3, CIBAR2, CIMAP1B, CIMIP2B, CIT, CIZ1,
CKM, CKMT2, CLASRP, CLCA1, CLCN2, CLIC6, CLIP2, CLK2, CLMN, CLXN, CMYA5, CNKSR1, CNKSR2, CNKSR3, CNN1, CNOT3, COL11A2, COL20A1, COL27A1, COL4A6, COL8A2, COLQ, COQ8B, CPE, CRACDL,
CRACR2A, CRACR2B, CREBZF, CRELD1, CRIP3, CROCC, CROCC2, CRY2, CRYAA, CRYBG2, CSAD, CSPP1, CTXN1, CUEDC1, CUL9, CUX2, CXXC1, CXXC4, CYB5R5, CYP2E1, CYP2F1, CYP2S1, CYS1, DALRD3, DAPK1,
DAPK2, DAW1, DBP, DCDC2, DCDC2B, DCXR, DDO, DDRGK1, DDX39B, DEDD2, DENND2B, DES, DEUP1, DHX16, DIRAS2, DIXDC1, DLEC1, DLG5, DLX4, DLX6, DMD, DMPK, DMRT2, DNAAF1, DNAAF11,
DNAAF2, DNAAF3, DNAAF4, DNAH1, DNAH10, DNAH11, DNAH12, DNAH2, DNAH3, DNAH5, DNAH6, DNAH9, DNAI1, DNAI2, DNAI3, DNAI4, DNAI7, DNAJA4, DNAJB2, DNAL1, DNALI1, DNMT3A, DOCK6, DPCD, DPP6,
DQX1, DRC1, DRC10, DRC11, DRC2, DRC3, DRC4, DRC5, DRC7, DRC8, DRC9, DTX3, DUS3L, DUSP18, DVL1, DYDC1, DYDC2, DYNC2H1, DYNC2I1, DYNC2I2, DYNLT4, DYRK1B, DYTN, DZANK1, DZIP1,
DZIP1L, ECHDC2, ECT2L, EEF2K, EEIG1, EFCAB12, EFCAB6, EFHB, EFHC1, EFNB3, EHF, EID3, EIF2A, ELAPOR1, ELF3, ELMOD1, ELOF1, ENAH, ENDOG, ENGASE, ENO2, ENO4, ENTPD5, EPB41L1, EPB41L4B,
EPHA5, EPPK1, EPS8L1, ERBB2, ERICH2, ERICH3, ERICH5, ERN2, ESPN, ESRP1, ESRP2, ESRRG, ESYT3, EVA1C, FAAH, FADS6, FAM131A, FAM13A, FAM149A, FAM161A, FAM161B, FAM163B, FAM216B, FAM227A, FAM3D,
FAM47E, FAM81A, FANCA, FANK1, FBF1, FBRS, FBXL13, FBXL19, FBXL2, FBXO31, FCGBP, FCSK, FER1L6, FGF6, FGFR2, FGFR3, FHAD1, FHDC1, FHOD1, FKBP4, FLG, FLT3LG, FMO3, FN3K, FOXA1,
FOXA3, FOXJ1, FOXN4, FOXQ1, FREM2, FRMPD2, FSD1L, FSD2, FSIP1, FUZ, GABBR1, GABRA2, GABRE, GABRP, GAS2L2, GCK, GFRA1, GFY, GGA1, GIGYF1, GLIS3, GMNC, GNAO1, GNAZ, GNB5,
GOLGA4, GON4L, GP2, GPR137, GPR155, GPR37, GPRASP1, GPRC5C, GPT, GRAMD1B, GRAMD2A, GRB7, GRHL1, GRHL2, GRIK5, GRIP1, GRIP2, GRIPAP1, GRK3, GSTO1, GTF2I, GTPBP2, HAP1, HDAC11, HDAC6,
HDAC7, HDDC3, HDGFL2, HEPACAM, HES6, HHATL, HID1, HIP1R, HMCN2, HNRNPUL2, HOATZ, HOMER2, HOOK2, HRC, HRNR, HS6ST2, HS6ST3, HSPA1A, HSPA2, HSPA4L, HSPH1, HYDIN, IAPP, IFT122, IFT172,
IFT54, IFT57, IFT81, IFT88, IGFBP5, IGSF11, IGSF9, IKBKG, IL22RA1, INAFM1, INTU, IQANK1, IQCE, IQCH, IQUB, IRAG1, IRX2, IRX5, ITGA10, ITGA11, ITGB4, ITPKA, ITPRID1, JAG2, JPH2,
JUND, KANK1, KASH5, KATNAL2, KATNIP, KCNA6, KCNH3, KCNK12, KCNK2, KCNMA1, KCNMB1, KCTD14, KCTD8, KIAA0319, KIAA2012, KIAA2013, KIF19, KIF21A, KIF24, KIF27, KIF6, KIF9, KIFC2, KLC1, KLHDC7A,
KLHDC7B, KLHDC8B, KLHL33, KLHL38, KLK11, KLK12, KLK14, KLRG2, KMT2B, KMT2D, KMT5C, KNDC1, KRTCAP3, KY, LAMA5, LARS2, LCA5, LDB3, LDHB, LDLRAD1, LEKR1, LENG8, LGALS12, LGR6, LHB,
LHX5, LIAT1, LINC02560, LINC02610, LIPT2-AS1, LMAN2L, LMOD1, LNX1, LPAR3, LRATD1, LRATD2, LRGUK, LRIG1, LRRC10B, LRRC23, LRRC26, LRRC36, LRRC43, LRRC45, LRRC51, LRRC56, LRRC7, LRRC71, LRRC73, LRRC74B,
LRRIQ1, LTBP4, LTF, LTK, LUC7L3, LYPD2, LYPD6B, LYRM1, LYZL4, MAGIX, MAK, MALL, MAP1B, MAP3K19, MAP3K21, MAP4K2, MAP7, MAP9, MAPK12, MAPK15, MAPK8IP3, MAPRE3, MARCHF10, MARCHF4, MB,
MCF2L, MCIDAS, MDH1B, MECOM, MEGF6, METRN, MGAT3, MGST2, MIB2, MICAL3, MKS1, MLPH, MLXIPL, MMP15, MNS1, MOK, MORN1, MORN3, MPRIP, MROH1, MTCL1, MTUS1, MTUS2, MUC4, MUC5AC,
MUC5B, MUC6, MYB, MYCBPAP, MYCL, MYH11, MYH6, MYH7, MYH7B, MYL2, MYLK4, MYO15B, MYO18A, MYO1H, MYO5C, MYOM1, MYPN, MZF1, NAA16, NAALADL2, NAV2, NCKAP5, NECTIN4, NEK1, NEK10,
NEK11, NEK2, NEK5, NEURL1, NEURL2, NEURL4, NGEF, NHLRC4, NME5, NME9, NPHP4, NR1D1, NRBP2, NSUN7, NTAQ1, NUDT14, NWD1, OBSCN, OBSL1, ODAD1, ODAD2, ODAD3, ODAD4, ODF2, ODF2L,
OGFOD2, OLFML2A, OLIG3, OR6A2, OSBPL10, OSBPL3, OSBPL6, OTUD3, OTX1, OVGP1, P2RX6, P4HA2, PABPN1, PALMD, PATJ, PBX4, PCARE, PCGF2, PCK1, PCLO, PCNT, PCP4L1, PCSK4, PCYT1B, PDGFA,
PDIA2, PDZD7, PER2, PER3, PEX6, PFKFB2, PHF1, PHLDB1, PI16, PICK1, PIERCE1, PIGR, PIGV, PIH1D2, PIR, PITPNM3, PLCB3, PLCG1, PLCH1, PLCH2, PLEKHA5, PLEKHD1, PLEKHG3, PLEKHG5, PLIN4,
PLIN5, PLK5, PLP1, PLXNA3, PLXNB1, PM20D2, PNCK, PNISR, POR, POU1F1, POU3F3, PPCDC, PPIL6, PPIP5K1, PPL, PPOX, PPP1R12A, PPP1R12B, PPP1R12C, PPP1R14C, PPP1R16A, PPP1R1B, PPP1R26, PPP1R36, PPP1R37,
PPP1R9A, PRDM16, PRICKLE4, PRKCZ, PROB1, PRODH, PROM1, PRPF40B, PRR15L, PRR18, PRR36, PRR5, PTMS, PTPN13, PTPRU, PTPRZ1, PXYLP1, PYGB, RAB11FIP4, RAB36, RAB3IP, RABL2B, RAC3, RAP1GAP, RAPGEFL1,
RARB, RASEF, RASSF10, RASSF7, RASSF9, RBM24, REC8, REEP6, RERE, RFX2, RFX3, RGL2, RGL3, RGS11, RGS22, RHPN1, RHPN2, RIBC2, RILP, RING1, RNF186, RNF207, RNF215, RNF43, RNF8,
RORB, RP1, RPGR, RPGRIP1L, RPH3AL, RPTN, RPUSD3, RSPH1, RSPH14, RSPH4A, RSPH9, RTL1, RUNX1, RWDD3, RYR2, RYR3, SACK1E, SAFB2, SART1, SAXO2, SAXO4, SAXO6, SCFD2, SCGB3A1, SCGB3A2,
SCN5A, SCRIB, SCUBE3, SDCCAG8, SDR42E2, SEC14L1, SEC14L3, SEC14L5, SEMA4F, SERPINA9, SETD4, SF3B2, SFI1, SFSWAP, SGSM1, SGSM3, SH2B1, SH3BGR, SH3GLB2, SHANK1, SHANK2, SHFL, SHH, SIN3B, SIRT7,
SIX1, SIX4, SKIC2, SLC10A5, SLC12A7, SLC16A11, SLC17A8, SLC1A4, SLC1A5, SLC23A2, SLC27A1, SLC27A2, SLC38A1, SLC44A4, SLC45A3, SLC4A2, SLC4A3, SLC4A5, SLC5A3, SLC6A15, SLC6A17, SLC7A10, SLC7A4, SLTM, SMARCA2,
SMCO1, SMIM22, SMIM5, SNAPC4, SNED1, SNRNP70, SNRPA, SNX29, SORBS2, SORD, SOX2, SOX21, SOX6, SPACA4, SPAG16, SPAG17, SPAG6, SPAG8, SPATA13, SPATA17, SPATA18, SPATA24, SPATA6L, SPDEF, SPEF1,
SPEF2, SPEG, SPHK2, SPICE1, SPINT2, SPIRE2, SPMIP6, SPPL2B, SPTBN2, SRCIN1, SRRM2, SRRT, SRSF5, ST8SIA6, STARD10, STIM1, STK11, STK11IP, STK33, STK36, STMND1, STPG1, STRBP, STX1A, STX4,
STXBP2, SYNE1, SYNE4, SYNGAP1, SYNM, SYNPO2, SYT10, SYT17, SYT5, SYTL2, TACC2, TACR1, TAF1A, TAOK2, TAS1R1, TBATA, TBC1D30, TBCEL, TBX1, TCAP, TCEA3, TCHH, TCHP, TCP11, TCTN2,
TEF, TEKT1, TEKT2, TEKT4, TEKTIP1, TENT5C, TEX26, TEX9, TFF2, THBS3, TJP3, TLCD5, TLE2, TMC4, TMEM212, TMEM232, TMEM94, TMPRSS2, TNK1, TNNC1, TNNI3, TNNT2, TNNT3, TNRC18, TNS2,
TNXB, TOGARAM2, TP53BP1, TP73, TPM2, TPPP3, TRAK1, TRIM46, TRPM4, TSGA10, TSNAXIP1, TSPAN1, TSPOAP1, TSPYL2, TST, TTC12, TTC16, TTC21A, TTC29, TTC34, TTC39A, TTC6, TTLL10, TTLL13, TTLL3,
TTLL4, TTLL6, TTLL8, TTLL9, TTN, TXLNG, TYMP, TYRO3, UBTF, UBXN10, UBXN11, ULK4, UNC119B, UNC79, UPP2, USP19, USP2, USP20, USP36, USP43, VARS2, VILL, VIPR1, VPREB3, VSIG10,
VTCN1, VWA3A, VWA3B, WDR27, WDR31, WDR38, WDR49, WDR72, WDR90, WDR93, WFDC2, WNK2, WNK4, WNT11, WWC1, YBX2, ZBBX, ZDHHC1, ZDHHC23, ZFR2, ZFTA, ZGPAT, ZKSCAN7, ZMYND10, ZNF395,
ZNF467, ZNF579, ZNF582, ZNF660, ZNF692, ZNF7, ZNF839
